LJP008 HA1E 24H-PD-0325901-10
Homo sapiens, Enrichr library LINCS L1000 Chem Pert

Set type: genes differentially expressed after treatment with a drug or compound
Resource: https://clue.io/

Up-regulated or higher (91):
ADA, AHNAK2, ALDH2, ALOX5, BAMBI, BST2, CD200, CDC42EP3, CFD, CFLAR, CLU, CNN1, COCH, CRYAB, CSF2RB, CX3CL1, CXCL10, CXCL11, DDIT4, EGF, ENPP2, FADS1, FGFR2, FHL1, FILIP1L,
GPC1, GPM6B, GPNMB, GPRC5B, GRB10, GRIA2, HBB, HERC5, HERC6, HLA-B, HLA-DQA1, HLA-E, HLA-F, HPGD, HSPA2, ICAM1, IFI27, IFI44, IFI44L, IFI6, IFIT1, IFIT3, IFITM1, IGFBP2, IGFBP3,
IRF7, IRF9, ISG15, KCNJ15, LDOC1, LPAR2, MEIS2, MMP7, MSMB, MUC1, MX1, MX2, NFKBIA, OAS1, OAS2, OAS3, PCP4, PKIG, PLSCR1, PPL, PSAP, PSMB8, PSMB9, PTGIS, RSAD2,
SCNN1A, SLPI, STAT1, STIMATE, STK38L, TAP1, TGFBR3, TIMP1, TMEM47, TNFAIP8, TNS1, TRIM2, USP18, VCAM1, WSB1, XAF1

Down-regulated or lower (42):
KCNN4, IFRD2, FOSL1, RPIA, ITGB5, ID1, RASA1, ENC1, SNRPB, DUSP2, CCND1, EFHD2, SPRY2, ITGA6, SPRR1A, FJX1, EMP1, TM4SF1, MICAL2, PHLDA1, SDC2, CALML5, FST, RHOBTB3, EREG,
HMGA2, KIF20A, RAB4A, S100A7, TSPAN6, MYC, HSP90AA1, GLRX, LAPTM4B, THBS1, AHR, SOX9, CCL2, EIF1AX, NET1, CYTL1, NR4A2
